# CPC002 HA1E 6H-embelin-10.0

Organism: Homo sapiens
Source: Enrichr library LINCS L1000 Chem Pert
Set type: genes differentially expressed after treatment with a drug or compound
Resource: https://clue.io/

Up-regulated or higher (59):
DPYD, COLGALT2, CDC40, PRY, AAK1, KDELR2, BCL2, MGRN1, JPT2, BRCA2, C6orf62, IGFBP1, ABCA4, IFT122, AKAP13, CENPN, GOLGB1, ALMS1, KIR2DS5, GABPA, APEH, FLJ42627, TCP11L1, RNH1, CDV3,
LIMCH1, ATP6V0E1, DNAI2, DCK, BCKDHB, ECD, ZC3H7B, KCNJ12, ADAM20, GADD45B, IGSF3, GRN, AASS, ARHGAP35, ITCH, BIRC2, CDC42EP1, ASGR2, PCLAF, DMPK, KLHL9, ITGA8, TANK, ARHGAP19, HEMK1,
CACNB2, BID, C19orf53, ARFGEF1, DCAF11, UTP25, BICC1, ERAL1, BTBD3

Down-regulated or lower (39):
ABCE1, AGXT, AOX1, ATP9A, BTN3A3, CDC14B, CDKN1B, CHAT, CIAO1, CPNE3, DTNA, ERAP1, FAM234B, FASTKD1, GGCX, HAVCR1, HBB, ITGB5, ITGB6, ITIH4, KLK13, LHCGR, LYST, MPP3, NPR2,
NPRL3, NTRK2, PTPN1, SOS2, SULT1E1, TPD52L2, ZNF783, ZNF787, ZNF79, ZNHIT2, ZNHIT3, ZNHIT6, ZXDB, ZXDC
